# TAL1 KD JURKAT HUMAN GSE72299 RNASEQ DOWN

Organism: Homo sapiens
Source: ChEA3 benchmark signatures
Content: genes that go down after a single transcription factor is knocked out, knocked down or overexpressed (GEO study)

Genes (160):
SLC22A5, FADS2, GRK3, IPO5, ENO1, TUBB2A, TYMS, CDCA7, TRBC1, CDCA5, MCM3, RPL23, MAZ, PRC1, MT-CO1, HMMR, MYO7B, RPL29, BUB3, NUF2, CD1E, RPL14, RNASEH2B, SEPTIN7, PGK1,
TPM4, MKI67, KIF11, RPL7, CCNA2, EDEM1, KIF15, HADH, ALDOA, RRM2, EEF1A1, LMNB1, PKM, LDHA, KIFC1, VIM, MT-ATP6, ASPM, PRR11, KNL1, GAPDH, BNIP3, RPL12, CENPE, ALYREF,
RPL5, CCNB2, HNRNPD, PPP1CC, RB1, NONO, PTMA, MT-CO2, MT-ND4, ATP5MC2, RPL3, HNRNPDL, ARPP21, MTHFD2, PDPK1, TUBB4B, BNIP3L, NUDT21, RPS28, HJURP, CENPF, MT-ATP8, CIT, KIF2C, CHI3L2,
ARHGAP19, AURKB, STMN1, SRSF3, H2AX, RAD21, PTP4A2, EIF3L, RPSA, ALDOC, DEK, ATAD2, RPLP0, RPL15, RPS27A, NPM1, RPL27A, USP1, HNRNPA3, CCNI, SLC25A6, ANP32E, PAICS, RPL22, ACTB,
EEF2, RPLP1, RESF1, RPS2, SUN2, ACTG1, NUSAP1, NUCKS1, SMC4, TUBA1B, IGFBP2, RPS3, NAP1L1, NCAPG, RPL7A, NCAPG2, RPL13A, UBE2S, TPX2, HMGA1, HNRNPA1, ARHGDIB, DNMT1, MT-CO3, SMC1A,
TMED10, ITGAL, CKAP5, DNTT, LRRC75A, TAF15, KHDRBS1, ANP32B, CDT1, TPI1, DHFR, RPL18A, EIF4B, CDC25B, PHGDH, CDK1, HMGB1, TOP2A, GYPC, BIRC5, ALDH1A2, STAG2, SLC25A5, CDKN2C, CORO1A,
EIF3E, NOP53, NCAPD2, NEIL3, H2AZ1, BUB1, MT-ND3, XPO1, RBMX, MCM7
